Organism: Homo sapiens
Source: Harmonizome dataset CMAP Signatures of Differentially Expressed Genes for Small Molecules
Set type: small molecule perturbation
Association: gene-small molecule associations by differential expression of gene following small molecule perturbation
Measurement: gene expression by microarray

Increased expression (100):
ABHD4, ADCY7, AKR1C1, APOC4, B4GALNT1, BAG2, BLVRA, BMP4, BST2, BTN2A2, CACYBP, CAMK2G, CCNG2, CFLAR, CHORDC1, CRELD1, CRELD2, CSRP2, DBF4B, DDIT3, DDIT4, DNAJA1, DNAJB1, DNAJB4, DNAJC3,
ENGASE, ERP44, EXOC7, FGFR2, FHL1, FKBP14, FLJ42627, FNDC3B, GLRX, HERPUD1, HFE, HMGCS1, HMOX1, HNRNPD, HSD17B7, HSP90B1, HSPA1A, HSPA1L, HSPA4L, HSPA5, HSPA6, HSPH1, HYOU1, JAG1, KANSL1L,
KLHL25, LPIN1, LZTFL1, MANF, MAP1A, MAP1B, MAP2K5, MIR22HG, MLLT11, MORC4, NAP1L2, NDRG1, NEBL, NR4A1, OSGIN1, P4HA2, PASK, PDIA4, PLA2G3, PPID, PPP4R3B, RAD23B, RGS2, RNASE4, SDF2L1,
SEC24D, SEL1L, SERPINH1, SH3BGR, SLC1A4, SLC5A3, SLC7A11, SPRR1A, SSBP1, TES, THBD, TMEM161A, TNFSF9, TOM1, TRIM2, TRIM5, TSPYL2, TUBA3C, ULBP2, VPS53, WIPI1, ZC3HAV1, ZNF165, ZNF222, ZNF227

Decreased expression (98):
- ACKR3 (atypical chemokine receptor 3)
- ACVR2B (activin A receptor type 2B)
- ADAM15 (ADAM metallopeptidase domain 15)
- AOPEP (aminopeptidase O (putative))
- ASTE1 (asteroid structure-specific endonuclease 1)
- ATAD3A (ATPase family AAA domain containing 3A)
- AXIN1 (axin 1)
- BAMBI (BMP and activin membrane bound inhibitor)
- BIK (BCL2 interacting killer)
- C1orf35 (chromosome 1 open reading frame 35)
- CDR2L (cerebellar degeneration related protein 2 like)
- CEBPA (CCAAT enhancer binding protein alpha)
- CHAC1 (ChaC glutathione specific gamma-glutamylcyclotransferase 1)
- CHST10 (carbohydrate sulfotransferase 10)
- CISH (cytokine inducible SH2 containing protein)
- CLSPN (claspin)
- COA7 (cytochrome c oxidase assembly factor 7)
- CRYBG3 (crystallin beta-gamma domain containing 3)
- CSTF3 (cleavage stimulation factor subunit 3)
- CYP1A1 (cytochrome P450 family 1 subfamily A member 1)
- DFFB (DNA fragmentation factor subunit beta)
- DIP2A (DIP2 acetate--CoA ligase A)
- DNAAF2 (dynein axonemal assembly factor 2)
- DNMBP (dynamin binding protein)
- EFNA1 (ephrin A1)
- EGR3 (early growth response 3)
- ELF3 (E74 like ETS transcription factor 3)
- EPHA4 (EPH receptor A4)
- FJX1 (four-jointed box kinase 1)
- FOXC1 (forkhead box C1)
- GALK1 (galactokinase 1)
- GPR19 (G protein-coupled receptor 19)
- GTF2I (general transcription factor IIi)
- GUCY1B2 (guanylate cyclase 1 soluble subunit beta 2 (pseudogene))
- HDAC4 (histone deacetylase 4)
- HOXC11 (homeobox C11)
- HSPBAP1 (HSPB1 associated protein 1)
- ID1 (inhibitor of DNA binding 1)
- IER2 (immediate early response 2)
- JADE3 (jade family PHD finger 3)
- KCNJ3 (potassium inwardly rectifying channel subfamily J member 3)
- KDM7A (lysine demethylase 7A)
- KLF10 (KLF transcription factor 10)
- KLF11 (KLF transcription factor 11)
- LCP1 (lymphocyte cytosolic protein 1)
- LHPP (phospholysine phosphohistidine inorganic pyrophosphate phosphatase)
- LINC00115 (long independently transcribed non-coding RNA 115)
- LOC642236
- LRFN4 (leucine rich repeat and fibronectin type III domain containing 4)
- LRRC49 (leucine rich repeat containing 49)
- MAP3K20 (mitogen-activated protein kinase kinase kinase 20)
- MFSD12 (major facilitator superfamily domain containing 12)
- MKNK1 (MAPK interacting serine/threonine kinase 1)
- MMACHC (metabolism of cobalamin associated C)
- MMP15 (matrix metallopeptidase 15)
- MOCS3 (molybdenum cofactor synthesis 3)
- MTCL1 (microtubule crosslinking factor 1)
- MYC (MYC proto-oncogene, bHLH transcription factor)
- NFKBIA (NFKB inhibitor alpha)
- NR1H3 (nuclear receptor subfamily 1 group H member 3)
- NUP42 (nucleoporin 42)
- NXT1 (nuclear transport factor 2 like export factor 1)
- P2RY2 (purinergic receptor P2Y2)
- PCF11 (PCF11 cleavage and polyadenylation factor subunit)
- PCYT2 (phosphate cytidylyltransferase 2, ethanolamine)
- PLK2 (polo like kinase 2)
- PMS1 (PMS1 homolog 1, mismatch repair system component)
- PRKCD (protein kinase C delta)
- PUS1 (pseudouridine synthase 1)
- PWP2 (PWP2 small subunit processome component)
- RCL1 (RNA terminal phosphate cyclase like 1)
- RESF1 (retroelement silencing factor 1)
- RFTN1 (raftlin, lipid raft linker 1)
- RGS16 (regulator of G protein signaling 16)
- RIBC2 (RIB43A domain with coiled-coils 2)
- RIPOR1 (RHO family interacting cell polarization regulator 1)
- RRS1 (regulator of ribosome synthesis 1)
- SEMA4C (semaphorin 4C)
- SLC25A28 (solute carrier family 25 member 28)
- SLC27A6 (solute carrier family 27 member 6)
- SLC6A14 (solute carrier family 6 member 14)
- SMAD7 (SMAD family member 7)
- SMARCAL1 (SNF2 related chromatin remodeling annealing helicase 1)
- SYTL2 (synaptotagmin like 2)
- TBCC (tubulin folding cofactor C)
- TCTA (T cell leukemia translocation altered)
- TERF2 (telomeric repeat binding factor 2)
- TFRC (transferrin receptor)
- TIPIN (TIMELESS interacting protein)
- TMSB15B (thymosin beta 15B)
- TPTE (transmembrane phosphatase with tensin homology)
- TRMT13 (tRNA methyltransferase 13)
- TUT7 (terminal uridylyl transferase 7)
- UNC119 (unc-119 lipid binding chaperone)
- ZBED1 (zinc finger BED-type containing 1)
- ZBTB10 (zinc finger and BTB domain containing 10)
- ZNF557 (zinc finger protein 557)
- ZXDC (ZXD family zinc finger C)

Gene set: tanespimycin-1005
